# SLC52A3

Organism: Homo sapiens
Source: CM4AI KOLF21J CRISPRi Gene Perturbation Atlas, Harmonizome

Up-regulated genes (315):
SLC38A9, BTK, SLC24A4, PON3, F5, CCZ1B, MUCL3, TRIM56, FETUB, SARAF, ADCY4, CPD, IGSF6, TLR2, ZNF324B, EXD1, SPDYE8, ALOX15, BOLL, ARR3, RASA4, SIM1, ANKRD40, TGM4, PICK1,
MTF2, NOL3, SCIMP, MUC22, PPFIA4, IFT57, S100A14, TRHR, CCNP, GREB1, CXCL12, NUPR1, TMEM225B, PADI4, SAT1, RND1, TESK1, ZNF831, PPP1R42, MSMP, DCST1, TUBA4B, ASCL5, NAT16, MS4A15,
CATSPERQ, SSBP4, DNAH6, STAP1, SPAG6, CCDC166, ADPRM, SLTM, CHTF8, ZFYVE19, SLC6A1, F2RL3, SH2D2A, CLEC4A, TMEM235, ZNF396, ZNF324, FHL5, RIF1, ASB17, ZNF404, MSANTD1, SLC6A2, TARS1, POMC,
ZGLP1, LRRD1, CASP2, EPOP, LINGO2, H3C6, ABCG8, FECH, GABRA6, ECM1, TPPP2, PRMT2, MR1, MAMDC4, BTC, CLINT1, IRF4, SLC44A4, ELP5, AOC1, ADAT3, PLEKHN1, EXOC3L1, MIXL1, NBN,
BMP8B, GLYAT, SFT2D2, CALHM2, AMN, HAMP, ARID1B, ANGPTL8, FIBIN, HCLS1, ITGAL, ARV1, C2orf66, KRT15, KBTBD3, OR9Q1, PCDHB14, PKD1L1, ELL, GIPC3, LGALS4, APOA1, MYLK2, PLA2G5, ZNF775,
IL10RA, LY6S, LOC112694756, CD177, NXPE2, MROH5, MFHAS1, GDA, MYH6, RAD51AP2, ZHX2, PATL1, POU2F3, MSANTD7, PIGV, C1orf202, SIRT2, FAM131C, APEH, IL18R1, CACNG1, SYNGR4, AMBP, PAX8, SLC25A35,
MINDY4B, IL24, DPH1, RIBC2, OTOP3, TTLL10, ANGPTL3, PTP4A3, FSCN2, RPL3L, RPH3A, NXNL1, SOAT1, CPED1, HAP1, C6orf118, PPP1R18, TCHP, TBX15, GCSAM, MMP20, WDR26, CDH15, OR52A5, BFSP2,
EDEM1, H4C2, GABRB2, ABO, FLOT1, ABCC2, SERPINA10, UPK3BL2, FCN3, DUSP26, DNAJC18, PLIN2, GPR61, SMPX, B3GNT9, GRM2, ASPA, SCN3B, C17orf107, ACO1, LTBP2, GIGYF1, IGF1, RGPD4, NELFB,
KCNK7, RIMOC1, ERAS, ASAP2, COL17A1, ODF2, ATP6V0A4, RRAD, SPRING1, PRNP, SMYD2, GPATCH11, PIAS2, KIAA2012, LENEP, TMEM170A, VCF1, LCN9, FUCA1, HIGD1C, SDC3, MYO7A, IZUMO4, KRT86, XCR1,
PTCH2, NUDT18, TMSB15A, APC2, UGCG, NTRK1, SART3, FOSB, CKMT1A, CXCR5, FAM53A, SERPINB6, MEIS1, MID1IP1, PLGLB1, AHSG, IFI16, ANXA5, FAM209B, KIAA1328, FAM240A, VANGL2, AGR3, GLIPR1L2, PXYLP1,
PPEF1, LOC122526780, PLCD4, CAGE1, NRG2, SLC6A12, ZNF587B, ERFL, TNR, GJA9, UBE2U, DDC, NFE2, GJB5, C8orf48, CRB1, NR1H4, PLEKHB1, FBP1, MRPL53, GLT8D1, TK2, ZBTB33, SYCP2, TNNI1,
WAS, NNAT, NKAIN4, SLC4A9, EGLN1, KLF2, SOX30, CASQ2, ITGA11, RABL2A, RGPD3, ABHD11, TLR5, SPATA31H1, SLC25A20, CXCL14, SAXO5, CXCR6, TTC36, ZNF491, C11orf91, ARRDC4, CARD8, NKX3-1, BPIFA2,
GEMIN7, KCNK17, ITGAM, CA1, CDK8, PTBP1, RNF7, FKBP7, KLK7, CCNI2, LTB, VDAC1, CCDC159, RUNX3, BBS10
